# CPC006 NCIH1694 6H-nutlin-3-44.4

Organism: Homo sapiens
Source: Enrichr library LINCS L1000 Chem Pert
Set type: genes differentially expressed after treatment with a drug or compound
Resource: https://clue.io/

Up-regulated or higher (101):
GABBR2, RBM6, ALDOC, PIGF, ASMT, ADD3, MTMR7, NR2F6, CYB5R4, GATA3, WNT7A, ANO1, CD86, EPCIP, NPAS1, ELOVL5, PTPRJ, ADA, ITGB3, IFNA2, EMX1, XPNPEP2, HDC, PHKB, ITGB5,
CENPN, DBH, B4GALT1, ZSCAN12, ZNF783, BARD1, EP300, ETF1, CD81, ZNHIT2, ZNHIT6, BAHCC1, CDK10, EIF2B3, GNG5, WWC2, BID, BRAP, FZD1, PTPRF, KRT5, CDK6, PMP22, APOB, FTSJ1,
CLCNKB, PMPCA, PNLIPRP2, WSB2, IGF2R, ERAP1, ABHD2, EPS8, ELK4, ECEL1, MOCS2, DSP, CGGBP1, CDK12, ALDH3B1, LHX1, ANXA11, GRWD1, RARB, MTCL1, ADAM18, NRXN2, ZZEF1, CYSLTR2, LILRB3,
DDX31, ST3GAL6, ZNF787, DRAM1, ANKRD12, IREB2, ASCL1, TG, ZSCAN16, CNOT7, MRPL24, CLN3, ZNHIT3, BHMT, GFAP, AP3D1, INHBE, ARHGEF17, ADM, ZNF79, ARHGAP25, NDUFS3, BUB1, NPBWR2, CEP135,
GNAS

Down-regulated or lower (87):
ABHD17A, ALX3, ANKRD12, ANKRD49, AOAH, APBA1, ARIH1, ATP6V0A1, ATP6V1D, BECN1, BMP10, C1orf35, C2CD2, C3, CADM4, CCL5, CCNH, CDK7, CENPC, CHEK1, CHST2, CLDN15, CRCT1, CRTAP, CTSD,
CXCR4, CYP51A1, DLGAP1, DMWD, DTX2, DYNLT3, EIF1, ELAVL1, EML3, EPOR, EXOG, FAM76A, FGFR1, FKBP2, GALE, GATA2, GDF10, GDPD5, GFPT1, GMNN, GNB5, GPX1, GRIA4, GRIN1, HERC2P3,
HOXD10, HSF4, IKBKB, IPO7, KEAP1, KIAA0509, KXD1, KYAT3, MAN2B1, MYO10, NRIP1, OGFRL1, OXA1L, P2RY2, PARP1, PAX8, PLSCR1, POU5F1P4, PPARG, PPIE, PRKCD, PTPN1, PTPRK, RAD9A, RBKS,
RFC2, SCP2, SLC14A2, SLC19A4P, ST7, STMN1, TCEA2, TES, TMEM109, TRAM2, TSPAN4, WDR7
